Set: PEX19
Organism: Homo sapiens
Source: Harmonizome dataset CM4AI KOLF21J CRISPRi Gene Perturbation Atlas
Set type: gene perturbation
Association: gene-gene perturbation associations by differential expression of gene A following perturbation of gene B
Measurement: gene expression by RNA-seq
peroxisomal biogenesis factor 19. This gene is necessary for early peroxisomal biogenesis. It acts both as a cytosolic chaperone and as an import receptor for peroxisomal membrane proteins (PMPs). Peroxins (PEXs) are proteins that are essential for the assembly of functional peroxisomes. The peroxisome biogenesis disorders (PBDs) are a group of genetically heterogeneous autosomal recessive, lethal diseases characterized by multiple defects in peroxisome function. These disorders have at least 14 complementation groups, with more than one phenotype being observed for some complementation groups. Although the clinical features of PBD patients vary, cells from all PBD patients exhibit a defect in the import of one or more classes of peroxisomal matrix proteins into the organelle. Defects in this gene are a cause of Zellweger syndrome (ZWS), as well as peroxisome biogenesis disorder complementation group 14 (PBD-CG14), which is also known as PBD-CGJ. Alternative splicing results in multiple transcript variants. [provided by RefSeq, Aug 2010] (NCBI Entrez Gene Database, 5824)

Increased expression (249):
TMPRSS11F, C8orf48, MTTP, DMRTC1B, SIGLEC5, OLFM4, NEU4, ASPA, RAPSN, ABCG5, CACNG1, TBX15, SOX18, SLC6A19, MYBPHL, PDE6C, NAPSA, TNFRSF13B, DNAJC5B, CHRND, CD1D, CX3CL1, ZNF467, LRRC10B, TNS4,
SLC28A3, FAM9B, STAP1, EMCN, PRSS21, WFDC11, CD3E, TSSK1B, PITX2, AMPD1, WNK4, GPAT2, HIC1, ZNF324B, DLX4, XKR3, RIMBP3C, C1GALT1C1L, LBX2, OXT, RNF133, OVCH1, LVRN, KIF12, OR5P3,
OR56B2, LTB4R2, HBG2, MYH4, TRPC7, SPI1, MUSTN1, CYP2C9, ASB5, CFC1, IMPG1, ERVW-1, STYXL2, ETDC, NOTCH2NLB, C1orf202, LY6L, CLEC20A, H2BW2, H2BC3, CCN6, H4C1, TTLL13, UGT2B7, GATA3,
NPIPB8, ARL5C, PTPRB, SPMIP4, OAS1, SLC35D3, PTTG2, RGS9BP, KLHL35, COL19A1, PLVAP, TUBA3D, MAGEB2, LRRC73, PTH, ATP2B3, PRR4, C1QL2, NHLRC4, SCRT2, MSX1, CD79A, ZSWIM2, KHDRBS3, EVPLL,
GPR12, AMIGO1, NLRC5, TPPP2, SCNN1B, CT55, PLA2G12B, PRSS33, EPYC, KRT15, PKLR, TCAP, DCT, GNG8, MYH7B, MAGEB17, HCRT, ABCB1, SPEF1, URAD, RSPH10B, POU2AF1, P2RX2, FBXO47, NPBWR1,
C16orf78, KLK5, SAMD5, CD53, GML, IL21R, SLCO2B1, C2orf66, MAML3, CLRN2, NTSR2, IL17B, SDSL, GJC2, CLCNKA, ALLC, TMPRSS13, RIIAD1, TEX35, BPIFC, ADAM20, ANXA1, ANXA8, MRLN, PGM5,
KCNK17, IL31, DNAH8, CDCP2, SLC51B, KCNA7, CLCA1, CYP2J2, RERGL, SLC7A4, RGN, PRR15L, EDN1, NOS2, LRRN4, SFRP4, ADAMTS6, FAM114A1, EIF1B, PLIN5, LRBA, RAB5A, RCC1, TNFRSF1B, GPR150,
IKZF3, ARPC5, TMED2, CA2, GPAM, PLRG1, ANAPC2, AGAP5, RET, SNTG1, PIWIL2, SYVN1, ZNF354C, NUP62CL, CHST5, LSM7, ERCC2, MCL1, MTFP1, UBAP1, SMIM20, L3MBTL2, PRKRIP1, GTF2E1, MYO5C,
KIF13A, RPAP1, SLC2A14, ARLN, EMILIN3, SEPTIN1, TMEM150C, TIMMDC1, C11orf58, PHF6, CFAP68, ZNF81, ANKRD33B, NSMF, OSGIN2, SEPTIN5, PLAG1, NYAP1, AEBP2, RAB11FIP5, FLT3, RFX7, CNOT6L, SAT2, GMEB1,
ZDHHC11, DRAM2, FUT2, MAGT1, PCNT, CAPN3, COL1A1, EFR3B, DNAH3, SRGAP2, PMEL, HSD17B4, NANOGP8, RPP14, SQSTM1, ZNF418, METTL22, KLHL13, DSN1, HSPA8, RIT1, IDH2, DIS3, RBM34

Decreased expression (144):
PEX19 MTNR1A OR2A14 S1PR3 VPS29 FMO1 ECT2L CLPSL1 CUL9 INKA2 TAFA1 TNNI3K EMILIN2 PCSK2 PIF1 DNAJC2 CEP70 OTUD3 COL5A2 CHGA TLE6 ARPIN TMEM86A NPIPA7 CSTF2T
IGFL3 ENPP6 CARNS1 PAQR6 HPCAL4 SPDYE6 DEGS2 CD8A CYP27B1 TMC3 HIGD1B CXCL16 TTPA HHEX PPP1R3G AWAT1 SNPH FAM107A TMEM204 SLC22A31 LRRIQ3 TMEM31 PRPH2 ANKS4B CD52
COX6A2 CD200R1 IHO1 GOLGA6L7 OTOF RNF227 HLA-DMB PROC DUSP26 PCDHGB1 CCN5 KCNA3 DNAJB13 ZNF773 TRMT10C MLLT6 WDR44 THNSL1 DAPK2 CTNNA2 DCC CHADL GHDC LGALS9 LIN37
PATZ1 PALB2 UBE2C PWP2 KIF18B DLGAP1 ZNF823 IRF9 DCP1B HELB DOK4 SEC23B SFXN5 RSBN1L C1orf54 ZNF844 MARK4 PPIH DCAF7 PNPLA2 CLPTM1 ATF1 IGF2BP2 SPATA32 SOX10
KRTAP5-11 CERS3 PEA15 ZNF714 SPC25 CHD7 KLHDC3 SEPTIN11 CBLC NLRP12 GRAMD1A NENF ZBED3 NAE1 DUS1L HSBP1L1 HMCN1 LRRC27 SPNS1 PNMA6A NMT1 IL17C NNAT DHRSX ACVR1B
UGGT1 ACOXL PDCD6IP ERV3-1 ZNHIT3 WDR45B BCL6B DNPEP ABHD5 SETMAR YIPF1 UAP1L1 ACSS1 LDB2 SLC8B1 AUH RHBDF2 DZANK1 CANT1
